Proscillaridin
Homo sapiens, Enrichr library LINCS L1000 Chem Pert Consensus Sigs

Set type: genes differentially expressed after treatment with a drug or compound
Resource: https://maayanlab.cloud/sigcom-lincs/#/Download

Up-regulated or higher (244):
TCL1A, TERF2IP, MTF2, CCN2, CPM, ZNF432, CLEC5A, PHLDA1, EREG, F2RL1, EFNA1, WEE1, INHBA, BMP2, RGCC, SLC26A3, IL11, PER1, PTTG1, CEACAM8, ID4, RNF11, PRMT1, ZMYM2, GABPB1,
BTG3, IKZF5, ABCG2, NUP58, PPP1R15A, YRDC, ARL8B, TXNIP, NPC2, CRABP1, NR4A3, PEG3, NUFIP1, KDM6B, ABAT, IL6, CCN1, CXCL1, ZNF586, ORC6, ZNF136, IL1A, RRP8, KDM5B, JMJD1C,
NEU1, ARID4B, BRD4, CLIC5, ELANE, MMP9, GSK3B, LAMP5, DDX39A, RLF, U2SURP, AKAP8L, CYP51A1, UFM1, SERPINB9, ZNF721, CD177, SLC19A2, ANXA3, STK17A, DCP1A, PSPC1, FBN2, DEFA4, PRTN3,
S100A9, COL11A1, THBS1, YY1AP1, SINHCAF, SNAPC1, HNRNPH1, CD55, TSC22D2, FOSB, MAFF, KLF6, FCN1, RELB, JARID2, CKS2, TXNL4B, RAPGEF2, COQ10B, AREG, DDIT3, ZBTB10, RCOR1, CLK4, MED6,
HNRNPL, RP2, GSTM3, PTBP2, GPRC5A, TNFAIP3, PELI2, ZNF331, UBE2S, DUSP1, SEC62, ATP1B3, NUTF2, NR4A2, FAM53C, SELENBP1, RBM25, TEX10, CCL19, INSR, FOXJ3, FKBP14, CDKN1A, FGF9, AKIRIN1,
ZNF430, IL7R, ATP2B1, JUNB, JUN, NPC1, JUND, FOSL1, TENT5A, CSRP2, SERPING1, MAFG, PLAUR, ATF3, JMJD6, SPAG9, NFKBIA, GADD45A, POLR1D, IER3, FOS, CLU, RAB7A, KAT6A, NR4A1,
ADM, CCNL1, NAA15, TNFRSF12A, CXCL8, STOM, CTSG, S100A12, CRISPLD2, HBEGF, SERPINB2, GADD45B, SDC2, IL13RA2, PGC, PTX3, ZFP36, UBE2E1, ID2, MCL1, HMGCS1, CXADR, EMP3, SLC35D1, RGS5,
KLK5, DNMBP, PDGFD, NFKBIB, HHEX, EGR3, ZBED2, DLX2, INSIG1, ATP6V1D, EIF5A, LEPROT, OLR1, RBM39, MAP1LC3B, CDK5R1, TUFT1, MSX1, EGR1, NFAT5, KLHL24, KCNJ15, GLS, CHIC2, NDEL1,
ATP6V0C, ZNF394, RBP1, SC5D, RIT1, EZR, PLOD2, CYP1A2, CD19, PTGS2, MS4A3, USP7, TAC1, CDC25A, MS4A1, PNISR, AEBP1, IER2, TIPARP, ARC, KLF10, ZMYM5, MT1E, RGS16, BEX1,
SLC47A1, UGCG, KDM5A, CLEC11A, CCL20, IFITM3, SFRP1, KBTBD2, BRD2, SCD5, SAT1, AZU1, SRSF10, YTHDC1, FNDC3B, KHDC4, RSRC2, LDLR, RBM15

Down-regulated or lower (243):
CRISP3 RNASEH2A HPF1 CLDN10 EGLN3 PAPSS1 RNF187 PAAF1 CEBPA LDAH BRCC3 ZNF185 TRIB2 PSMB8 TRMT1L ZFP64 SORBS1 DIXDC1 PTP4A3 BPIFA1 IMP3 MSMB EIF5 STARD7 CBX6
THAP11 KLK3 ALDH3A1 SCO2 SLC35E2B RPS4Y1 TRAK2 FUT8 CDKN2C PTPRN2 NACC2 TST CCNF PPP1R3C TBC1D16 RARRES1 HSPA6 ZCCHC24 COG2 NKX3-1 CCNG1 AMIGO2 HSPA1A MKKS CBS
TP53 SMARCA2 GPX2 MLH1 KCNS3 JADE2 THYN1 POP4 ZBTB14 SLC25A46 AKR1C2 TSPAN1 KRCC1 HSPA8 MUC5AC KCTD12 BRCA1 L1CAM PMS1 PRIM1 PFKP BOLA1 APEX1 METTL5 CADPS2
ATP2A2 PURA TTLL1 NPTXR PLEKHF1 PSAT1 PLXNA1 NDRG2 GAS1 IDH1 ADO ANKRD46 DCTPP1 NUP37 CDC25B MS4A6A SLC37A4 MRPS16 PKM NMRK1 WNT5A RAMP1 SULT1C2 AKR1C1 MMP12
AGGF1 BIN1 DAPK1 MARCKS TSPAN8 CPB1 AKR1C3 RMDN1 NIF3L1 GLOD4 AKR1B1 IMPA2 STOML2 PCYOX1L PSMG1 GLRX XPOT PPP1R26 MUC5B CAMKK2 F8 AIMP2 PLN HMOX1 TRIM27
SYNM ABCC3 CANT1 GABRP PSIP1 MB TRIM29 NHERF1 MMP7 STEAP3 RRS1 CCT4 KDM5D FBXW2 MYBPC1 RRAGA PPM1H PAEP MREG MRPL17 ANKRD10 TCN1 RAP2A ASF1A PWP1
XBP1 IQSEC1 DES ZNF32 ATMIN SIRT5 RDH14 ASB13 MEIS1 AMDHD2 KEAP1 ABHD2 AHNAK2 NDUFA8 NQO1 IRAK1 RMI1 KDELR3 UBAC1 TMEM187 MAOB UBL4A GEMIN6 ALG6 MSH2
CSTA AKR1B10 STATH PLGRKT B4GAT1 PRMT2 DNAJB1 TSEN2 JAG1 CBR3 MFAP3L CYBC1 TWF2 TNFSF10 FAR2 MDH1 POSTN TLE1 NIT2 NAGK CTSL DNAJB2 CX3CR1 PRUNE2 VOPP1
ZNF302 INTS3 HPGD C1RL UNC50 MAF CSTF2T GNAQ TXNDC9 CRYBG1 PYGL MYH11 RNASET2 ZDHHC6 CBR1 MRPL15 CEP68 SET CSK DNAJC12 PDE4DIP ANXA4 LCMT2 CENPB GMDS
CHMP7 CFB GALNT12 DPYSL2 NAT1 SMAD1 CCL13 NMI ACTG2 MSRB1 ATP1A2 VANGL1 RPS6KA2 CEACAM5 SERPINB5 COQ9 SHMT2 DDIT4
